Organism: Mus musculus
Source: Enrichr library Ligand Perturbations from GEO
Set type: genes differentially expressed after treatment with a ligand
Resource: http://www.ncbi.nlm.nih.gov/geo/

Up-regulated or higher (350):
H2bc4, Akap8l, H4c3, Aurkaip1, Srp19, Saraf, Eif1b, 6820431F20Rik, H3f3b, Gpm6a, Folr1, Gm9790, Chac1, Tubb2b, 2410006H16Rik, Hnrnpa1, Mrps18b, Ubxn1, Rplp0, Bcl2a1a, Picalm, Paip2, Pdhb, Btf3, Polr2g,
Ifrd1, 2810001A02Rik, Ccn2, Eif1, Zic1, Clec4d, Eprs1, Cnbp, Fos, Erp29, Psma4, Sfrp4, Gars1, H2az1, Uqcrc1, Ndufa9, Ifit3, 1110038B12Rik, Snhg8, Srm, Nedd8, Bgn, Slc16a6, Atp5mk, Herpud1,
Rps7, Igfbp2, Dvl1, Aimp1, Pmp22, Slpi, Hirip3, Atp5pf, Rbm7, Bbc3, Golga7, Bex2, Mrpl30, Plin2, Atp10d, Chsy1, Hba-a2, Gpi1, Eif2s2, LOC106740, Mpc1, Pcdh8, Mgp, Mlf2, Tnfrsf12a,
Ndrg2, Bsg, Fbl, Psme3ip1, Suclg1, Hnrnpul1, Lgmn, Vps37b, Ctsd, Ifitm1, Rpl18a, Ramac, Cfl2, Tpi1, Gsto1, Slc25a4, Lcn2, Aco2, Dusp1, Mrps30, Timm17a, Rpl28, Tmem147, Psmb4, Gbp3,
Spata13, Lox, Bccip, Srsf5, Ier2, Cldn12, Cd14, Spint2, Hcfc1r1, Slc7a5, Sgk1, Tagln, Erdr1x, Insm1, Gpx4, 5430421B17, Sars1, Slc7a3, Oaz1-ps, Atf4, Atp5f1b, Dusp8, Nid2, Chaserr, Sostdc1,
Rrp15, Prpf8, Atp5f1a, Phf10, Mmadhc, LOC630855, Slc4a10, Llph, Odc1, Taf9, Psmc4, Slc39a7, Emc4, Dcaf13, Mars1, Rpl11, Tbpl1, Cst3, Dusp6, Sar1b, Grina, Eif3d, Gbp7, Prdx5, Dnajb9,
Gpbp1, Ctsz, Dazap2, Cxcl1, Jdp2, P4hb, Syf2, Rab39b, Scg2, Nsfl1c, Atp6v0b, Sec23a, Fgf21, Grpel1, Rras, Iars1, Ccdc47, Cth, Paics, Tomm20, Acadvl, Exosc7, Parl, Naa20, Nr1d2,
Rnf115, Snrpf, Aldh1l2, Gm11847, Tma7, Pcolce2, Nudt18, Aldoa, Hnrnpf, Gabarap, Socs3, Bex1, Npm1, Gm3150, Uqcr11, Tvp23b, Enpp2, BC031181, Tppp3, Vbp1, Cyb561, Sp3, Snhg1, Cisd1, Rbm3,
Snhg6, Ezr, Lsm4, Cyb5r1, Fhip2b, Srp54a, Ndufs1, Gadd45a, Cnksr3, Lars1, Hdac5, Ly6a, Emc2, Laptm4a, Mrpl42, Rpl18, Rbfox3, Timp3, Cdipt, Jun, Cdkn1a, Gm12508, Sqstm1, Klf9, Ndufa8,
Tgfbi, Wdr45b, Arf1, Lynx1, Trit1, Hnrnph1, Gng10, Uqcrfs1, Timm23, Bzw1, Ftl1, Rtraf, Tmco1, Cops8, Ssr3, Fbxo8, Gapdh, Got1, Arl6ip1, Rps23, Slc24a3, Gm5643, Dctn3, Hbb-b1, Gm2223,
Mphosph6, Chmp2a, Psmb7, Cdc42, Rps18-ps6, Clk1, Shmt2, Hspa9, Aqp1, Phgdh, Stmn4, Eif3g, Ufc1, Med7, Gas5, Purb, Emc3, Ghitm, Snrpa1, Fam171b, Gm13363, Mrpl9, Ndufs3, Rpl13a, Saa3,
Rrs1, Atp6v1a, Nup62, Tars1, Psph, Pla2g4a, Sem1, Ctss, Polr2c, U2af1, H1f2, Slc35b1, Mid1ip1, Hsd17b12, Bex3, Map1lc3a, Rps27l, Timm10, Rpl14-ps1, Rabggtb, Trim66, Gnb2, Akirin2, Lsm3, Hax1,
Psat1, Slc16a1, Rpl36al, Gm10293, Mthfd2, Psmd12, Cop1, Rp9, Ctsl, Samtor, Gabarapl1, Htra1, Ephx1, Slc3a2, Fau, Atp5po, Pkm, Gnl3, Manf, Kcnj13, Lpl, Cebpg, Gdf10, 9630010G10Rik, Cd52,
Epas1, Ifitm3, 1110004F10Rik, Mfrp, Eif3c, Ccnl1, Ube2e1, Cycs, Asns, Mcfd2, Cox7a2l, Emc7, Supt4b, Scpep1, Snrnp48, Calml4, Ndufb10, Dbp, Slc25a33, Nars1, Malat1, Rnf149, Calb2, Emg1, Hspb6

Down-regulated or lower (250):
1200015M12Rik, 1200016E24RIK, 3930401B19Rik, Smim48, Acat2, Acot7, Actg1, Adgrb3, Ago1, Akap11, Akap12, Anapc2, Anapc5, Ano6, Apod, Aqp4, Arl3, Armcx2, Astn1, Atp5f1d, Atp5mc3, Atp5me, Basp1, Bhlhe22, Cadps2,
Calm2, Camk2n1, Capn2, Ca6, Cbln1, Ccnd2, Cct6a, Cd24a, Cdh1, Cdkn1c, Chmp4b, Ckb, Cldn11, Cnr1, Col6a1, Col6a2, Col6a3, Cox6b1, Cryab, Ctnnb1, Cttn, Cul7, Cxcl10, D430019H16Rik, Dbi,
Dclk1, Dcn, Dcx, Degs1, Dip2b, Diras2, Dnaja1, Dnajb1, Dner, Dock11, Dpysl2, Dpysl3, Draxin, Dynll1, Dynlt1a, E430024C06RIK, Washc5, Eif3f, Eif3i, Elmod2, Eomes, Ezh2, F2r, Fabp5, Fabp7,
Fam32a, Fat1, Fkbp9, Fh1, Fmnl2, Fnbp1l, Fnta, Fscn1, Fstl1, Fxyd6, Gaa, Gab1, Gbp10, Gcsh, Gjb2, Gkap1, Gm13430, Ubb-ps, GM19420, GM19558, Gm2710, GM3601, Gm5089, Gm5526, Gm6788,
Bhlhb9, Gsta2, H19, H2az2, Hacd3, Hey1, Hmga1b, Hmgb1, Hmgn2-ps1, Hnrnpa0, Hsdl1, Hsp90ab1, Hspa1a, Hspa1b, Hspa5, Hspb1, Idh1, Ifit1, Igdcc4, Il33, Ildr2, Islr, Itih2, Itih5, Jpt1,
Kdm2b, Kifap3, Krt18, Krt19, Krt8, Lgals1, LOC100048884, Lonrf1, Lrrn3, Maged1, Marcksl1, Mcm6, Mettl9, Mfge8, Mgst1, Mki67, Mllt11, Mmp3, Moxd1, Mrfap1, Msh6, Mt1, Mt2, Myadm, Myh10,
Myl6, Naxe, Ndn, Ndrg4, Ndufa13, Nedd4, Nefl, Nefm, Niban2, Nme1, Ca2, Nr2f1, Nrep, Nsg2, Oat, Oaz1, Olig1, Pafah1b3, Park7, Pcna, Pcp4, Pdgfc, Pdzrn3, Pebp1, Pfn2,
Pgd, Pigp, Plagl1, Plp2, Polr2b, Ppa1, Ppdpf, Ppia, Prmt2, Prr13, Prrc2b, Psmd6, Ptgr1, Ptp4a2, Pygb, Rab15, Rasl11b, Rbp1, Rbp4, Reln, Rhou, Romo1, Rpa1, Rpl31-ps17, Rpl36a,
Rpl39-ps1, Rpl9, Rps25, Rps27a, Rps4x, Rps6-ps2, Rps6-ps4, Rtn1, S100a11, Samd14, Sbk1, Scd2, Scg5, Serpine2, Serping1, Sesn1, Sesn3, Snap47, Snx3, Sparcl1, Sptan1, Sptbn1, Stmn2, Stmn3, Tagln2,
Tbca, Tbcb, Tceal9, Tes, Tgm2, Tjp1, Tmem165, Tmem223, Tmsb10, Tpm4, Tsc22d1, Ttr, Tuba1a, Tuba1b, Tubb2a, Tubb3, Ubc, Uchl1, Unc5c, Vim, Ywhah, Zbtb18, Zfp36l1, Zfp521, Zic5

Gene list: Thyroid hormone_mouse_Cerebellar neuronal cell_GDS4484_ligand:169
Study: GDS4484
